Set: GSE243199 1 V 0 PACLITAXEL HUMAN
Species: Homo sapiens
Database: Enrichr library RummaGEO DrugPerturbations 2025
Study: GSE243199
Set type: genes differentially expressed after treatment with a drug or compound
Resource: https://rummageo.com/

Up-regulated or higher (430):
ABCA8, ABCB10, ABCC9, ACTN4, ADD3, ADGRA3, ADGRD1, AFDN, AIFM2, AKAP11, AKR1B10, ALDH1L2, ALKBH5, ALPK2, AMDHD1, AMZ2, ANK3, ANTXR1, ARHGEF10, ARHGEF11, ARHGEF7, ARL4D, ARL6IP4, ARPIN-AP3S2, ARRDC2,
ASAH1, ASAP2, ASB12, ASPNAT, ASS1, ATF6, ATL3, ATP2C1, ATP6AP2, ATP9A, B4GALT4, BACE2, BIK, BIN3, BMF, C5orf24, CACNA2D3, CADM2, CALM1, CALU, CASP7, CAVIN2, CCDC68, CCN5, CCND1,
CCNG2, CD109, CD226, CD24, CD55, CD99L2, CDC42BPA, CDH11, CDH2, CFLAR, CHGA, CHL1, CHRNA4, CHSY1, CKAP4, CLEC2A, CLIP1, CLIP2, CLMN, CLMP, CLN8, CLU, CNKSR3, COBL, COL4A3,
COL5A2, COL8A1, CPVL, CREB3L2, CRLF1, CSF2RA, CSRP1, CTIF, CTNNA1, CTNNA3, CTSC, CTSL, CTTNBP2NL, CYB5D2, CYP1B1, DGKD, DISP1, DNAH17, DNAJC10, DNER, DOC2B, DOCK5, DPP10, DPYSL2, DSC3,
DST, DUSP12, DUSP4, EFEMP1, EFR3B, EIF2AK1, EIF4H, ENTPD4, EPB41L3, EPHA4, EPHX1, ERC1, ERGIC1, ERICH1, ESYT2, ETV1, F2RL2, FAM107B, FBN1, FBN2, FBXL7, FDFT1, FGF13, FHDC1, FOXC1,
FRMD8, FZD4, GABRB3, GALC, GALNT15, GALNT17, GBP7, GDA, GDNF, GFPT1, GLCE, GLP2R, GLRX, GLYR1, GNAI2, GPR22, GPR65, GPRC5A, GPRIN3, GREM2, GRK3, GRM4, GSK3B, GUCY1A2, GYG2,
HEATR5A, HECW2, HEG1, HEXIM1, HIPK2, HLA-B, HLA-DRB1, HMG20B, HOPX, HR, HSPA1B, ICMT, IDH1, IFNGR2, IGF1R, IGFBP1, IGFBP2, IGFL2, IQCE, IRS2, ITFG1, ITGA1, ITM2B, ITPK1, JCAD,
JUP, KCNE4, KCNK2, KCTD15, KIAA1549, KIF5B, KRT19, LAMA1, LGALS3, LGI1, LGR4, LIN7A, LOC102724428, LRP12, LRP8, LSAMP, LYPD1, MACF1, MANSC1, MAP7, MARK4, MCPH1, MEF2C, MEGF6, MEGF9,
METAP1, MEX3C, MFGE8, MFSD12, MGAT5, MID1IP1, MIMS2, MIPEP, MMAB, MMP1, MN1, MOAP1, MOCOS, MOGAT1, MPHOSPH8, MPP2, MS4A10, MYADML2, MYD88, MYO5C, NAP1L2, NCAM2, NCOR2, NEBL, NEDD9,
NEIL2, NFE2L1, NHSL1, NIPSNAP1, NMBR, NME5, NNT, NR2F1, NR4A3, NSUN3, NT5C2, NUAK1, NUTM2D, OAS1, OLFML2A, OLIG3, OTOGL, OTULINL, P3H2, PABPC5, PAG1, PAPSS2, PARP4, PAX7, PBXIP1,
PCDH11X, PCDH7, PCNX3, PCYOX1, PDE10A, PDE4B, PDLIM5, PELI2, PGM2L1, PHF20, PHGDH, PID1, PIK3R1, PIP4K2B, PIP5K1B, PITPNC1, PLA2G7, PLA2R1, PLAT, PLCB4, PLD4, PLEKHA5, PMEPA1, PNMA1, POLR2L,
PPARA, PPP1R14A, PRICKLE1, PRKAA2, PRKACB, PRKCB, PRKCSH, PRKD3, PRKN, PRSS23, PRUNE1, PSAT1, PSD3, PTDSS1, PTPN14, PTPRJ, PYGB, QPCT, QSER1, RAB31, RAB39B, RAB3B, RAB3C, RAB5B, RAPH1,
RASSF8, RCAN3, RETREG1, RHOBTB1, RHOBTB2, RHOC, RIGI, RIPK1, RTL10, RTL6, RTL8B, RTN1, S100A4, S100P, SAMD5, SAP30L, SARAF, SCARA5, SCCPDH, SDC2, SECISBP2L, SEL1L, SERINC3, SERPINB11, SERPIND1,
SERPINE2, SESN3, SESTD1, SETD7, SFMBT2, SH2D1B, SH2D2A, SH2D4A, SH3BGRL3, SH3TC2, SHC1, SHC3, SHH, SLC12A2, SLC16A14, SLC16A4, SLC1A4, SLC25A30, SLC2A13, SLC44A1, SLC4A11, SLC6A17, SLC7A11, SLC9A3, SLITRK4,
SMARCA2, SMIM14, SMOC1, SNCA, SNX9, SOCS3, SORBS2, SOX12, SOX6, SOX9, SPAG1, SPAM1, SPIRE2, SPOCK1, SPTLC3, SRGN, SRPX, SULT1E1, SUSD5, SYNM, SYNPO, TANC1, TBXT, TCF7L2, TCIM,
TEX13D, TGFBI, TGFBR1, THSD7A, TIMP2, TMEM106B, TMEM127, TMEM131, TMEM144, TMEM170B, TMEM245, TMEM47, TMX3, TMX4, TNFAIP3, TNFRSF10B, TNFRSF19, TNKS, TOB1, TOX4, TP53, TRAK2, TRAPPC9, TRIM2, TRIR,
TRMT9B, TSKU, TSPAN8, TTLL1, TUSC3, UBE2H, USP9Y, VIPR1, VIT, VKORC1L1, VLDLR, VPS37A, VWA5A, WIPI1, WWTR1, XPR1, XYLT1, ZBED1, ZBTB38, ZBTB4, ZBTB7A, ZDHHC14, ZFHX3, ZKSCAN7, ZNF32,
ZNF365, ZNF385B, ZNF41, ZNF718, ZNF761

Down-regulated or lower (218):
ABLIM1 ADAM12 ADAMTS3 ADGRG3 AK2 AKAP12 ALDH1A1 ANKRD50 ANXA1 APBA1 AREG ARG2 ARHGAP19 ARID5B ARRDC3 ATP1B1 ATP5PB AXL BCAR3 BIN2 BIRC2 C10orf90 CBFB CCDC33 CCNH
CDK17 CDKN3 CENATAC CEP135 CES1 CFAP45 CHMP4C CLDN14 CLIP4 CLK3 COL12A1 COL3A1 COL4A1 COL4A2 CRIPTO3 CRYBG1 CSTPP1 CXCL3 CXCL5 CXCL8 CYB5B CYCS DCBLD1 DDX46 DHX34
DMAP1 DMRTA1 DNAH11 DPYD DUSP5 E2F7 EPAS1 EPG5 ERC2 EREG ERN1 ERVK3-1 ETS1 ETS2 FARSB FBL FERMT2 FGF13 FLRT3 GATA2 GPD2 GPHRA H1-0 HCLS1 HNRNPA1
IGFBP4 IL11 IL12A IL18 IL1A IL20RB IL24 IL33R IL7R IRF2BP2 ITGA5 JUN KBTBD8 KIDINS220 KIT KLHL4 KRT81 LCK LDLR LETM2 LILRA5 LIMA1 LLPH LPCAT2 LTB4R2
MAL2 MARCKS MARCOL MED13L MEF2A MFSD1 MITF MMD MPZL3 MT1X MTHFD2L MXD1 MYL12A MYO1E MYRFL NAA20 NAA25 NABP1 NAMPT NAT10 NEDD4 NEDD4L NEMP1 NHS NME1
NNMT NOLC1 NPAS3 NR1D1 NR2F2 NR3C1 NRP1 NSD2 NSUN6 NUP58 NXT2 OGFRL1 OR11H2 PADI1 PALM2AKAP2 PDLIM4 PGM2 PHACTR2 PHLDA1 PHLDB2 PITHD1 PLAGL1 PLOD2 PNKP POC5
PPP1R15A PPP1R1C PPP2CA PPY PRKCE PROK2 PRPSAP2 PSMD2 PTGS2 RAB35 RAI1 RFWD3 RND3 RNF212 RPRD1B RTN4 RUMY3 RUNX2 SASS6 SERPINB8 SH3RF1 SLC19A2 SLC1A3 SLC25A21 SLC25A5
SLC4A7 SLIT2 SLU7 SMAD7 SNAI2 SNAP23 SNRPB SPAG9 SPINK6 SPX STEAP2 STOML2 STRIP2 SUN1 TAF1A TGM2 TGM4 THOC2 THUMPD2 TIAL1 TJP2 TM9SF3 TMEM242 TMEM97 TMOD2
TNFSF18 TOP2A TPK1 TPM3 TRIB1 UAP1 UPP1 UQCRFS1 USP32 VDAC1 VGLL3 VMP1 VPS25 WDHD1 XRCC6 ZC3H15 ZNF530 ZNF805
